Niclosamide (olamine)_COLO 205
Homo sapiens, Harmonizome dataset Tahoe Therapeutics Tahoe 100M Perturbation Atlas

Niclosamide (olamine) perturbation in COLO 205 cell line (Tahoe Therapeutics)

Set type: drug perturbation
Association: gene-drug perturbation associations by differential expression of gene following drug perturbation
Measurement: gene expression by RNA-seq

Increased expression (100):
HSPH1, HSP90AA1, GFPT1, HSPA9, HSP90AB1, FTH1, BCLAF1, DNAJB1, PCCA, DNAJC3, GPBP1, HSPA8, PDS5B, HSPD1, GARS1, APP, H2AC6, IARS1, PAPOLA, PPP1R15A, HSPA1B, MOB4, FXR1, STIP1, EEF2,
HSPA4, WAC, RNF145, LUC7L3, ELOVL5, ARGLU1, TOP1, SLC20A1, DHX9, RAB6A, ZMYM2, KDM6A, NAA16, CCNL1, CAMTA1, DNAJA1, COPA, NCKAP1, USPL1, NOP58, MARCHF6, TM9SF2, RPL21, EIF3A, DYRK1A,
CHORDC1, BRD2, HNRNPA1, HBS1L, CRY1, SCARB1, RAD23B, MGAT5, EIF4A2, COLEC11, RSRC2, MXD1, KMT2C, VEGFA, MSMO1, TSC22D2, PTGES3, SPAG9, XPO1, OGT, DNAJB6, HNRNPA2B1, RAB1A, EWSR1, RPS6,
DDIT4, KLHL24, GOLGA4, PPP6R3, SUGT1, MAPK6, JMY, RBM39, ANKRD11, EIF3E, IPO7, PDIA6, AHSA1, PPP2R2A, BRD4, LARP4, PSME4, HYOU1, RPL37A, H2BC11, USP3, CHD1, HMGCS1, MATR3, SETD5

Decreased expression (100):
- EPSTI1 (epithelial stromal interaction 1)
- B2M (beta-2-microglobulin)
- PARP14 (poly(ADP-ribose) polymerase family member 14)
- STAT1 (signal transducer and activator of transcription 1)
- RNF213 (ring finger protein 213)
- ZMYND8 (zinc finger MYND-type containing 8)
- TPT1 (tumor protein, translationally-controlled 1)
- LCN2 (lipocalin 2)
- XAF1 (XIAP associated factor 1)
- SP100 (SP100 nuclear body protein)
- GAPDH (glyceraldehyde-3-phosphate dehydrogenase)
- IFI6 (interferon alpha inducible protein 6)
- HLA-B (major histocompatibility complex, class I, B)
- MX2 (MX dynamin like GTPase 2)
- EXT1 (exostosin glycosyltransferase 1)
- PTMA (prothymosin alpha)
- C6orf132 (chromosome 6 open reading frame 132)
- RIGI (RNA sensor RIG-I)
- SYNE2 (spectrin repeat containing nuclear envelope protein 2)
- CHST11 (carbohydrate sulfotransferase 11)
- MACC1 (MET transcriptional regulator MACC1)
- RABGAP1L (RAB GTPase activating protein 1 like)
- BTBD9 (BTB domain containing 9)
- IFIT3 (interferon induced protein with tetratricopeptide repeats 3)
- NCKAP5 (NCK associated protein 5)
- ZBTB20 (zinc finger and BTB domain containing 20)
- LMO7 (LIM domain 7)
- PERP (p53 apoptosis effector related to PMP22)
- PLSCR1 (phospholipid scramblase 1)
- TXNIP (thioredoxin interacting protein)
- MX1 (MX dynamin like GTPase 1)
- PRKCA (protein kinase C alpha)
- TM4SF1 (transmembrane 4 L six family member 1)
- STS (steroid sulfatase)
- VCL (vinculin)
- SNTB1 (syntrophin beta 1)
- RPL7L1 (ribosomal protein L7 like 1)
- RSAD2 (radical S-adenosyl methionine domain containing 2)
- EIF2AK2 (eukaryotic translation initiation factor 2 alpha kinase 2)
- IFI27 (interferon alpha inducible protein 27)
- FOXP1 (forkhead box P1)
- GMDS (GDP-mannose 4,6-dehydratase)
- PARP4 (poly(ADP-ribose) polymerase family member 4)
- EGLN3 (egl-9 family hypoxia inducible factor 3)
- ABLIM1 (actin binding LIM protein 1)
- LPP (LIM domain containing preferred translocation partner in lipoma)
- NAALADL2 (N-acetylated alpha-linked acidic dipeptidase like 2)
- SPATA13 (spermatogenesis associated 13)
- LYZ (lysozyme)
- GCC2 (GRIP and coiled-coil domain containing 2)
- MUC20 (mucin 20, cell surface associated)
- PMP22 (peripheral myelin protein 22)
- NFAT5 (nuclear factor of activated T cells 5)
- ANXA2 (annexin A2)
- AREG (amphiregulin)
- TSHZ2 (teashirt zinc finger homeobox 2)
- HSP90B1 (heat shock protein 90 beta family member 1)
- RAD51B (RAD51 paralog B)
- EPS8 (EGFR pathway substrate 8, signaling adaptor)
- EPHB2 (EPH receptor B2)
- MAP7 (microtubule associated protein 7)
- ASPH (aspartate beta-hydroxylase)
- ATP1B1 (ATPase Na+/K+ transporting subunit beta 1)
- MYO1E (myosin IE)
- NCOA7 (nuclear receptor coactivator 7)
- IFIT2 (interferon induced protein with tetratricopeptide repeats 2)
- SLC12A2 (solute carrier family 12 member 2)
- ZKSCAN1 (zinc finger with KRAB and SCAN domains 1)
- ATP11A (ATPase phospholipid transporting 11A)
- PATJ (PATJ crumbs cell polarity complex component)
- IFIH1 (interferon induced with helicase C domain 1)
- SAMD9 (sterile alpha motif domain containing 9)
- NT5C3A (5'-nucleotidase, cytosolic IIIA)
- TMSB10 (thymosin beta 10)
- APOL1 (apolipoprotein L1)
- RUNX1 (RUNX family transcription factor 1)
- KLF5 (KLF transcription factor 5)
- PGK1 (phosphoglycerate kinase 1)
- PHF3 (PHD finger protein 3)
- DDX60 (DExD/H-box helicase 60)
- LOC102724023 (glutamine amidotransferase class 1 domain containing 3B)
- EGR1 (early growth response 1)
- KLF6 (KLF transcription factor 6)
- RPL35A (ribosomal protein L35a)
- PDE4D (phosphodiesterase 4D)
- ETV6 (ETS variant transcription factor 6)
- RHOBTB3 (Rho related BTB domain containing 3)
- OAS1 (2'-5'-oligoadenylate synthetase 1)
- CATSPERB (catsper channel auxiliary subunit beta)
- HCN1 (hyperpolarization activated cyclic nucleotide gated potassium channel 1)
- FMN1 (formin 1)
- FNDC3A (fibronectin type III domain containing 3A)
- CTNND1 (catenin delta 1)
- WSB1 (WD repeat and SOCS box containing 1)
- PRELID2 (PRELI domain containing 2)
- JUN (Jun proto-oncogene, AP-1 transcription factor subunit)
- ERC2 (ELKS/RAB6-interacting/CAST family member 2)
- TRIM56 (tripartite motif containing 56)
- N4BP2L2 (NEDD4 binding protein 2 like 2)
- ERBIN (erbb2 interacting protein)
